Organism: Homo sapiens
Source: Harmonizome dataset Tahoe Therapeutics Tahoe 100M Perturbation Atlas
Set type: drug perturbation
Association: gene-drug perturbation associations by differential expression of gene following drug perturbation
Measurement: gene expression by RNA-seq

Increased expression (100):
- NTM (neurotrimin)
- PEG10 (paternally expressed 10)
- PABPC1 (poly(A) binding protein cytoplasmic 1)
- TRIO (trio Rho guanine nucleotide exchange factor)
- ZEB2 (zinc finger E-box binding homeobox 2)
- FNDC3B (fibronectin type III domain containing 3B)
- KMT2C (lysine methyltransferase 2C)
- APP (amyloid beta precursor protein)
- COL5A2 (collagen type V alpha 2 chain)
- IMMP2L (inner mitochondrial membrane peptidase subunit 2)
- PGAP1 (post-GPI attachment to proteins inositol deacylase 1)
- UACA (uveal autoantigen with coiled-coil domains and ankyrin repeats)
- ADAM9 (ADAM metallopeptidase domain 9)
- RERE (arginine-glutamic acid dipeptide repeats)
- HP1BP3 (heterochromatin protein 1 binding protein 3)
- PRKDC (protein kinase, DNA-activated, catalytic subunit)
- ENAH (ENAH actin regulator)
- SAMD4A (sterile alpha motif domain containing 4A)
- SPAG9 (sperm associated antigen 9)
- ANKRD33B (ankyrin repeat domain 33B)
- POLR2B (RNA polymerase II subunit B)
- KIF1B (kinesin family member 1B)
- CENPF (centromere protein F)
- NOP58 (NOP58 ribonucleoprotein)
- APLP2 (amyloid beta precursor like protein 2)
- PARD3B (par-3 family cell polarity regulator beta)
- TTC28 (tetratricopeptide repeat domain 28)
- TSC22D2 (TSC22 domain family member 2)
- FNDC3A (fibronectin type III domain containing 3A)
- RPL3 (ribosomal protein L3)
- EEF2 (eukaryotic translation elongation factor 2)
- JMJD1C (jumonji domain containing 1C)
- SRPK2 (SRSF protein kinase 2)
- ZFAND3 (zinc finger AN1-type containing 3)
- SF3B1 (splicing factor 3b subunit 1)
- TRAK1 (trafficking kinesin protein 1)
- KDM6A (lysine demethylase 6A)
- EIF3A (eukaryotic translation initiation factor 3 subunit A)
- PPFIBP1 (PPFIB scaffold protein 1)
- MED13L (mediator complex subunit 13L)
- TOP2A (DNA topoisomerase II alpha)
- WDR43 (WD repeat domain 43)
- ZNF462 (zinc finger protein 462)
- OSBPL10 (oxysterol binding protein like 10)
- EVI5 (ecotropic viral integration site 5)
- SMG7 (SMG7 nonsense mediated mRNA decay factor)
- UTRN (utrophin)
- PLPP1 (phospholipid phosphatase 1)
- ERC1 (ELKS/RAB6-interacting/CAST family member 1)
- TRPS1 (transcriptional repressor GATA binding 1)
- IGF1R (insulin like growth factor 1 receptor)
- EPRS1 (glutamyl-prolyl-tRNA synthetase 1)
- SLC38A2 (solute carrier family 38 member 2)
- CHD7 (chromodomain helicase DNA binding protein 7)
- RALGAPA1 (Ral GTPase activating protein catalytic subunit alpha 1)
- GALNTL6 (polypeptide N-acetylgalactosaminyltransferase like 6)
- GPHN (gephyrin)
- DSCAM (DS cell adhesion molecule)
- TEAD1 (TEA domain transcription factor 1)
- PTPN12 (protein tyrosine phosphatase non-receptor type 12)
- SEC31A (SEC31 homolog A, COPII component)
- TAF1D (TATA-box binding protein associated factor, RNA polymerase I subunit D)
- BNIP3 (BCL2 interacting protein 3)
- FMNL2 (formin like 2)
- DYNC1H1 (dynein cytoplasmic 1 heavy chain 1)
- HCN1 (hyperpolarization activated cyclic nucleotide gated potassium channel 1)
- VAPA (VAMP associated protein A)
- MAP4K4 (mitogen-activated protein kinase kinase kinase kinase 4)
- PDE3A (phosphodiesterase 3A)
- RAB7A (RAB7A, member RAS oncogene family)
- PLEKHG1 (pleckstrin homology and RhoGEF domain containing G1)
- CTNNB1 (catenin beta 1)
- DOCK5 (dedicator of cytokinesis 5)
- H1-0 (H1.0 linker histone)
- RNF213 (ring finger protein 213)
- SNRNP200 (small nuclear ribonucleoprotein U5 subunit 200)
- PTPN14 (protein tyrosine phosphatase non-receptor type 14)
- DIP2B (DIP2 acetate--CoA ligase B (putative))
- NSMCE2 (NSE2 SUMO ligase component of SMC5/6 complex)
- ANKFY1 (ankyrin repeat and FYVE domain containing 1)
- ATP5F1B (ATP synthase F1 subunit beta)
- CDC14A (cell division cycle 14A)
- ARID1A (AT-rich interaction domain 1A)
- PAPOLA (poly(A) polymerase alpha)
- SYT1 (synaptotagmin 1)
- FAT1 (FAT atypical cadherin 1)
- ZNF608 (zinc finger protein 608)
- WDFY3 (WD repeat and FYVE domain containing 3)
- TTC17 (tetratricopeptide repeat domain 17)
- PCBP2 (poly(rC) binding protein 2)
- IGF2BP3 (insulin like growth factor 2 mRNA binding protein 3)
- MAML2 (mastermind like transcriptional coactivator 2)
- MB21D2 (Mab-21 domain containing 2)
- SIPA1L3 (signal induced proliferation associated 1 like 3)
- ECT2 (epithelial cell transforming 2)
- RUNX1T1 (RUNX1 partner transcriptional co-repressor 1)
- PALM2AKAP2 (PALM2 and AKAP2 fusion)
- PPP3CA (protein phosphatase 3 catalytic subunit alpha)
- SKIC3 (SKI3 subunit of superkiller complex)
- FAM135A (family with sequence similarity 135 member A)

Decreased expression (100):
- PCDH9 (protocadherin 9)
- TMSB10 (thymosin beta 10)
- PTMA (prothymosin alpha)
- GPC3 (glypican 3)
- VIM (vimentin)
- CADM2 (cell adhesion molecule 2)
- CDH10 (cadherin 10)
- CTNNA3 (catenin alpha 3)
- CDH6 (cadherin 6)
- COL3A1 (collagen type III alpha 1 chain)
- HSP90B1 (heat shock protein 90 beta family member 1)
- ADGRV1 (adhesion G protein-coupled receptor V1)
- ERBB4 (erb-b2 receptor tyrosine kinase 4)
- PCLO (piccolo presynaptic cytomatrix protein)
- RPLP1 (ribosomal protein lateral stalk subunit P1)
- COL11A1 (collagen type XI alpha 1 chain)
- RPS8 (ribosomal protein S8)
- MEIS2 (Meis homeobox 2)
- GAPDH (glyceraldehyde-3-phosphate dehydrogenase)
- FST (follistatin)
- RPL35A (ribosomal protein L35a)
- DMD (dystrophin)
- KDM3A (lysine demethylase 3A)
- GREB1L (GREB1 like retinoic acid receptor coactivator)
- CTNNA2 (catenin alpha 2)
- RPLP0 (ribosomal protein lateral stalk subunit P0)
- LDHA (lactate dehydrogenase A)
- PHIP (PHIP subunit of CUL4-Ring ligase complex)
- USH2A (usherin)
- KCTD16 (potassium channel tetramerization domain containing 16)
- CALR (calreticulin)
- RPL31 (ribosomal protein L31)
- RPS24 (ribosomal protein S24)
- GNAS (GNAS complex locus)
- DCBLD2 (discoidin, CUB and LCCL domain containing 2)
- NCAM2 (neural cell adhesion molecule 2)
- BMPR2 (bone morphogenetic protein receptor type 2)
- IRF2BP2 (interferon regulatory factor 2 binding protein 2)
- S100A10 (S100 calcium binding protein A10)
- WSB1 (WD repeat and SOCS box containing 1)
- RASAL2 (RAS protein activator like 2)
- DDIT4 (DNA damage inducible transcript 4)
- MARCKS (myristoylated alanine rich protein kinase C substrate)
- ITGAV (integrin subunit alpha V)
- TUBA1B (tubulin alpha 1b)
- MYL12B (myosin light chain 12B)
- PRELID2 (PRELI domain containing 2)
- RPS13 (ribosomal protein S13)
- RPS21 (ribosomal protein S21)
- FTL (ferritin light chain)
- ADGRL2 (adhesion G protein-coupled receptor L2)
- ARHGAP15 (Rho GTPase activating protein 15)
- HSPA5 (heat shock protein family A (Hsp70) member 5)
- RPS25 (ribosomal protein S25)
- UPP1 (uridine phosphorylase 1)
- RAI1 (retinoic acid induced 1)
- TPT1 (tumor protein, translationally-controlled 1)
- TNRC6B (trinucleotide repeat containing adaptor 6B)
- ROBO1 (roundabout guidance receptor 1)
- TFRC (transferrin receptor)
- DLG1 (discs large MAGUK scaffold protein 1)
- GBE1 (1,4-alpha-glucan branching enzyme 1)
- PNRC1 (proline rich nuclear receptor coactivator 1)
- PALLD (palladin, cytoskeletal associated protein)
- PGK1 (phosphoglycerate kinase 1)
- RAB1A (RAB1A, member RAS oncogene family)
- CACNA2D1 (calcium voltage-gated channel auxiliary subunit alpha2delta 1)
- NDRG1 (N-myc downstream regulated 1)
- ROBO2 (roundabout guidance receptor 2)
- RPL7A (ribosomal protein L7a)
- RPL34 (ribosomal protein L34)
- SHPRH (SNF2 histone linker PHD RING helicase)
- ASH1L (ASH1 like histone lysine methyltransferase)
- TXNRD1 (thioredoxin reductase 1)
- LOC102724023 (glutamine amidotransferase class 1 domain containing 3B)
- NAP1L1 (nucleosome assembly protein 1 like 1)
- RPS19 (ribosomal protein S19)
- CITED2 (Cbp/p300 interacting transactivator with ED-rich tail 2)
- CALM1 (calmodulin 1)
- RTN3 (reticulon 3)
- ACTR2 (actin related protein 2)
- HMGA1 (high mobility group AT-hook 1)
- CHD1 (chromodomain helicase DNA binding protein 1)
- DYRK1A (dual specificity tyrosine phosphorylation regulated kinase 1A)
- SEMA3D (semaphorin 3D)
- HMGA2 (high mobility group AT-hook 2)
- TLK1 (tousled like kinase 1)
- SRP72 (signal recognition particle 72)
- EIF1 (eukaryotic translation initiation factor 1)
- CBX3 (chromobox 3)
- HM13 (histocompatibility minor 13)
- SLC2A3 (solute carrier family 2 member 3)
- P4HA1 (prolyl 4-hydroxylase subunit alpha 1)
- ELP4 (elongator acetyltransferase complex subunit 4)
- APOE (apolipoprotein E)
- TSPAN12 (tetraspanin 12)
- EXOC2 (exocyst complex component 2)
- SPDYA (speedy/RINGO cell cycle regulator family member A)
- HS6ST2 (heparan sulfate 6-O-sulfotransferase 2)
- RPS23 (ribosomal protein S23)

Gene list: Cysteamine (hydrochloride)_NCI-H661
Cysteamine (hydrochloride) perturbation in NCI-H661 cell line (Tahoe Therapeutics)
